Organism: Homo sapiens
Source: BioGRID ORCS
Library: Avana (CRISPRn, knockout, Cas9)
Format: Pool, negative selection
Genes scored: 17670
Analysis: CERES
Hit criterion: Score.2 (FDR) < 0.05
Study: Meyers RM (2017), PMID 29083409

Hits (2026):
RAN, DYNLRB1, SS18L2, PSMB3, POLR2L, SARS1, PSMA6, AIRIM, DBR1, VPS25, SNRNP200, WDR82, PSMA1, RPS11, POLR2J, BUB3, PRPF8, EEF2, CDK7, PSMD7, SNRPF, UTP4, RPL37, PSMG4, PCNA,
CDC123, TXNL4A, CCT3, UTP20, YARS1, CHAF1B, PSMD14, TRMT112, DPAGT1, INTS11, BUD31, MASTL, SNRPD1, POLR1C, RPL23, POP5, RPL11, EIF2S1, HNRNPK, TOP2A, KPNB1, BIRC5, RRM2, CDC45, LSM2,
DTYMK, PDRG1, NEDD1, DONSON, SNRPB, FARSB, YRDC, RPL12, UTP15, RACK1, VCP, SNRPE, ESPL1, POLR2B, KIF11, NCBP2, SF1, SFPQ, LRR1, RPL10A, PFDN2, ATP6V1F, NIP7, COPB1, KARS1,
LTO1, POLR3H, CDCA8, CDC16, RBM14, MAK16, SF3A2, TRRAP, RUVBL1, RPL4, SBDS, TBC1D3C, TRNT1, GEMIN5, SYS1, ETF1, SPC24, RPS9, ANKLE2, RPS15A, NELFB, AARS1, RPL18, SNAPC1, CDK1,
WEE1, CPSF4, PSMA3, CIAO1, PHF5A, ATP6V0C, ZMAT2, KIF18A, RPP21, SDE2, MYC, SF3B4, TIMM10, RPS6, PAFAH1B1, SRSF2, PUF60, PRPF19, DHX37, SF3A1, WDR43, NOC3L, PPWD1, POLR2D, PCBP2,
RPS29, PSMB5, CDC23, DDB1, TARS1, RBM22, NUDT21, RPS20, POLE, TUBB, ALDOA, GTF2B, TRIAP1, DDX54, RPS13, ARL2, RNGTT, MIS18A, CHMP6, POLR2I, GINS2, ELOB, RFC2, CWC22, HAUS1,
RPL9, SRSF7, WDR18, PSMA4, RPL27, SMU1, LUC7L3, ZNHIT2, RPL8, MED30, RRM1, ECT2, NOP16, UBL5, CRKL, RCC1, PLK1, SRSF3, CNOT3, RNPC3, SNAPC5, POLD3, TRAPPC3, FAU, YKT6,
SOD1, HEATR1, PSMA5, RABGGTB, XPO1, LSM8, MMS22L, CHEK1, PSMB6, PPP2R1A, ATP6V0B, SAE1, EXOSC8, PRELID1, POLR2E, PRPF38A, POLR3B, EIF3A, U2AF2, PSMB4, WDR75, RPL24, OSGEP, NOC4L, EXOSC6,
RPL18A, SNRPA1, INTS3, TAMM41, ATP1A1, PRPF31, NOP58, COPG1, NARS1, RSL1D1, HINFP, XRCC6, SNU13, PAK1IP1, DNAJC17, PSMC5, SF3B3, DHDDS, WDR77, TOP3A, CPSF1, COPS3, MED8, WDR12, RPS19,
RPA1, DUT, FBL, CSNK2B, XRN2, DHX8, XAB2, EIF2B3, RPA3, CLNS1A, CHERP, MAD2L2, DDX55, RPL19, POLR2A, LYRM4, SUPT6H, GTPBP4, POLR3A, GPN1, ATP6V1B2, NFS1, NACA, SNW1, COPS5,
EIF1AD, EIF3G, NCAPG, HDAC3, MCM7, PELP1, MTREX, SNRNP25, GINS1, DDX49, PRMT1, TUT1, PWP2, RPAIN, USP5, EIF3CL, GUK1, KTI12, U2AF1, GPN2, YJU2, MMS19, ERH, SEC61A1, RPL14,
SPOUT1, WDR1, RBM8A, URB1, ANAPC11, NUP93, SBNO1, CDC20, GSPT1, UBTF, DTL, RSL24D1, ANAPC4, PSMD4, RFC3, RPS8, CIAO3, CHMP5, POLR3K, PRIM1, AURKB, NOL10, TTC27, SLC39A7, VARS1,
IMP4, RPL26, SSU72, RUVBL2, RPL5, SEC13, SF3B5, ALG2, RPL3, POLR3F, EIF3I, PPP1R12A, ALG1, PSMA7, CDC27, ELP6, EXOSC4, POLR1A, CTCF, CCT4, CHCHD4, SNRPD2, INTS9, NUP133, SRBD1,
TSR1, RPL37A, CLTC, CARS1, CKAP5, COPS6, CUL1, PPP1R8, RPL27A, DDX56, THOC7, NDC80, CENPN, COPE, SAP30BP, MTPAP, IARS2, ZMAT5, RPLP2, TUBA1C, YARS2, DYNC1I2, PRC1, CCT2, HSPA9,
GARS1, ZBTB11, RPS16, LONP1, CENPW, RRP12, PRPF38B, PABPC1, TRAPPC1, CDIPT, RAD21, RPL38, DDX41, HNRNPH1, RABGGTA, BUD23, DHX33, CDC5L, MTOR, RPS28, IK, RRN3, RRS1, RPS17, ATP2A2,
BUB1B, SRP54, NAE1, BRF2, DYNC1H1, SNRNP27, NEDD8, CENPK, RPN1, CLP1, NOP56, INTS6, MED11, MARS1, PPP4C, TARDBP, WDR3, GINS3, POLE2, SSRP1, NOP9, SMG6, DDOST, ECD, WNK1,
EIF3E, TUBG1, CRNKL1, GTF2A2, EXOSC10, RPLP0, PRPF6, MED4, NUS1, DPH3, RPP14, PHB1, CRCP, TCP1, PMF1, SF3B1, PCBP1, RPL13, RPS27A, RBM25, RPL32, MCM5, GTF3A, TOE1, NOL9,
ARIH1, LSM7, TNPO3, HSPD1, TBCB, COPA, NUP85, MTBP, VMA22, GGPS1, NAA15, CHMP2A, UBE2M, ALG11, FCF1, CTNNBL1, PSMC3, TBC1D3H, HSPA5, HSPE1, CFAP298, ACTR2, PSMG3, RPL7A, NCAPH2,
QARS1, ELP5, DDX47, POLR2G, NLE1, INCENP, PSMD6, EFTUD2, RPL7, PSMA2, SPC25, GINS4, RPP40, NMT1, PFDN1, ROMO1, SMG1, BANF1, SYMPK, NCAPD3, TAF6, ATP6V1C1, ATP6V1G1, POLR1B, ZPR1,
DCTN5, PDCD2, NAT10, RPP30, AK6, TBCA, TOMM22, ACTL6A, PMPCB, HYOU1, SASS6, HAUS5, RBBP4, LETM1, WDR74, SLU7, WDR7, RANGAP1, SEH1L, RPS3A, PFDN6, COPB2, NOL6, MRPL21, PRMT5,
TONSL, RPS3, WBP11, SNRPG, RMP64, TAF1C, LSM6, TUBGCP2, UBE2N, PES1, SHQ1, SUPT5H, KRR1, WARS1, PDCD11, ZNHIT3, RPL31, TBL3, ANAPC2, GNB1L, GRB2, ELL, URM1, RAE1, PSMD13,
SYF2, FNTB, CAPZB, DDX10, ISCU, UBA3, RTCB, PGS1, TP63, NVL, TSEN54, PYROXD1, TOMM20, WDR55, PPIL4, NAA50, PSMD2, SACM1L, SEM1, SNAPC2, TXN, KAT8, PKMYT1, UFD1, AFG2B,
SRP72, TMEM258, SNAPC3, EIF5, ABCF1, TRAPPC4, EIF4A1, EXOSC2, EPRS1, IMP3, ABCE1, RPS24, SNRNP35, ATR, UBR4, SF3A3, TOP1, METTL14, SUPV3L1, SRP9, LSM3, EP400, DCTN2, ELP3, AURKA,
PTPN23, DNAAF10, EEF1G, GTF2E1, BYSL, MAGOH, MRPL57, GEMIN4, THAP1, POLD1, NOP10, SF3B2, EIF3M, RACGAP1, PAM16, VPS28, ATP5F1D, NMD3, DCTN6, RPL35, ELP1, VHL, KRI1, TANGO6, CTDP1,
PRELID3B, GET3, BMS1, POLR2C, FOXD4, POLR1F, URI1, POLR2F, CENATAC, DAD1, EIF6, METTL16, HNRNPM, RPS25, RBBP6, CACTIN, RAC1, PIK3C3, NOP2, CFLAR, DSN1, RBM39, IARS1, MDN1, UPF2,
ILF2, NUP205, PPP1R10, RPN2, CNIH4, PELO, UBA2, ARCN1, DNM2, NOP14, RBBP8, RPS15, POLR1H, CIAPIN1, TINF2, RPL17, TARS2, ISY1, CCT8, NSF, EMC3, ZC3H8, PPA2, HIRA, DDX24,
PPP6C, CDC7, NFYC, SAP18, ILF3, USP36, MED17, RPA2, KAT5, PLA2G10, RFT1, TTC4, PPP1R11, PSMB2, DNAJC11, BRIX1, NXF1, GNL2, CINP, HARS1, TIMELESS, GPN3, RPL36, TPX2, PWP1,
RNMT, TBCC, BRD4, ARMC7, IPO13, EMC7, COPS8, CDC6, CCNA2, TAF5, AFG3L2, NIFK, TPR, VIRMA, SMN2, MARS2, CDK9, DHPS, MIS18BP1, RRP1, NHP2, RIOK1, SMC2, CHORDC1, EIF2B2,
RPAP2, PMPCA, SLC25A26, SMC3, TRAPPC8, RBM17, KRABD5, SMNDC1, GTF2H4, ESF1, CHD4, SCFD1, FEN1, GAPDH, CSTF1, ZCRB1, RBM28, SPDL1, EIF3D, CEP43, NUF2, EIF3B, TRAPPC5, PLK4, SNAP23,
TBCD, RPS23, POLR2K, CENPA, COPS4, ALG14, MRTO4, EIF2B4, SMARCB1, PRPF3, ZNF830, SRSF11, THOC1, GRPEL1, PI4KA, H3C15, WDR5, ZNF492, BORA, NCBP1, NPLOC4, LSM4, NELFA, HYPK, ERCC2,
SLC39A10, POLD2, TMA16, SNRPC, GTF3C6, XRN1, PPAN, PCF11, CHAF1A, METTL1, SMC4, RTF2, CTR9, AHCTF1, MPHOSPH10, LSG1, SDAD1, PSMD3, TRAIP, MCM4, SUGP1, SART3, HNRNPU, EXOSC7, ATP6V1A,
SMG5, ZNF207, POLA2, CDC73, NRF1, CDC40, TRAPPC11, CTU2, GFER, MED6, CSNK1A1, SUGT1, ORC6, TTI1, DIS3, UTP3, H2BC11, METTL3, PFN1, INTS7, THG1L, PRKRA, CCT6A, PHB2, HAUS6,
TLN1, PSMC6, CSE1L, PTPA, MOCS3, YEATS4, MEPCE, NCKAP1, MCM3AP, RBBP5, ST20-MTHFS, INTS1, RPS27, GMPPB, SRP14, PRPF40A, ZNG1B, VPS13D, KIF23, RFC5, TTF2, PFDN5, MYBBP1A, PSMG1, GTF3C1,
RPL15, COPZ1, PPP1R2, BOP1, PCID2, SEC61G, MNAT1, PNPT1, PPIE, NRDE2, INTS5, CPSF3, THOC5, LAMTOR3, INTS4, SETD1A, MYBL2, CDT1, VPS41, DHX15, ESS2, EIF5A, ARMC5, WDR24, UBE2I,
ANAPC5, RPS18, RPAP1, RPS14, POLR1E, EIF4A3, OIP5, CPSF2, MED26, TOMM40, NHLRC2, CSTF3, RPS12, SART1, COG3, NUTF2, MSTO1, MRPL39, LSM5, RBM19, ANAPC1, WTAP, ACTR6, SNIP1, DDX51,
FAM32A, TUBB4B, NUBP1, MRPL43, TMED7, ILK, EEF1A1, DARS1, RRP15, EMC1, PAXBP1, UPF1, SRFBP1, TICRR, TIMM17A, ERCC3, NOB1, CIAO2B, SNF8, BANP, DCTN3, AQP7, SNUPN, PABPN1, TBL1XR1,
PSMC2, HAUS3, USPL1, RPF1, SLC7A6OS, MCM6, POLR3C, SNRPD3, UBAP1, GEMIN6, STRAP, SF3B6, ANKRD49, TTI2, VMA12, NUDC, CFL1, SRCAP, IPO11, EXOSC5, RPLP1, KDM2A, TELO2, POLR2H, PRPF4,
PPP1R7, SRF, EIF3H, KIN, MFN2, DDX42, EIF4E, BRAT1, COPS2, JAZF1, THOC3, GNL3, SSB, CEBPZ, TTK, VPS18, ACTR8, GTF2E2, PPA1, PTK2, XRCC5, SNAI2, CMTR1, RIOK2, SFSWAP,
XPO5, MAD2L1, VPS51, CDAN1, HNRNPC, SRSF1, RARS1, PGAM1, UTP11, RBM48, TAF7, CDC37, CCDC86, ATP6V1E1, RPSA, OR4F4, CHCHD1, SON, TUBGCP5, ELP2, DMAP1, CDCA5, SPCS2, TFAP4, NELFCD,
EWSR1, SNRNP70, DDX23, POP7, DDX39B, RPS7, RPL23A, IPO7, NCAPG2, RPTOR, WDR33, ATP5ME, MED18, PSMG2, GOSR2, NSA2, SKIC8, PPP2CA, KIF20A, NUP43, POP1, SPCS3, MCM3, RPL30, RPF2,
TSEN2, CUL2, H2BC13, SKP2, RPS2, NUBP2, GTF2H1, FBXW11, ANKRD20A2P, EIF3F, CMPK1, POLR3E, VARS2, SRRT, HSCB, MRPL49, TGS1, EIF4G1, PLRG1, MFAP1, KDM8, PIK3CA, MRPL45, GRWD1, SRRM1,
MRPL34, RPS21, CHMP4B, DR1, EIF2B1, RCL1, MRPS21, U2SURP, EBNA1BP2, IPO9, GALP, MCM2, FAM25G, DDX27, ITGB1, MRPL10, GPS1, AKIRIN2, SUPT16H, FIS1, TAF8, PKM, OST4, TP53RK, MRPS23,
DDX59, TSG101, FARSA, TEN1, NUP62, DDX18, WDR4, MRPL53, MAU2, RTTN, SNRNP40, ARFRP1, POLR3D, DDX6, RGPD6, MRPL20, NAPA, TAF1D, KCMF1, NSMCE3, MRPS11, ELAC2, MAT2A, CCNK, FBXO5,
HAUS4, RIC1, MIOS, DNAJA3, HNRNPL, PPARGC1B, HSD17B12, OSTC, MRPS34, UBE2D3, TERF2, HSPE1-MOB4, RPAP3, ITGA3, LTV1, MRPL33, MRPL16, CYCS, STX5, KANSL3, HGS, PDAP1, CCNH, AFG2A, BCAR1,
RRP7A, VPS33A, REXO2, ZER1, PSMD11, RARS2, PAF1, VEZT, H2BC14, LSM11, MRPL38, RAD51, MED20, CCDC59, AARS2, NOL7, TACC3, MED7, UTP18, PSMC1, PHAX, SPRTN, YPEL5, ADAT2, FIP1L1,
UBC, SARS2, BCAS2, SIN3A, TUBA1B, ZNHIT6, INS, UTP23, MED22, NAA20, MRPL15, POTEG, H2AC20, COASY, PSMD1, CDK11A, MTG2, PPP2R3C, NSMCE2, MRPL4, NUP88, URB2, HJURP, TRMT61A, CRLS1,
DCTN4, EFL1, NOTCH2NLA, SUMO2, TUBGCP3, RPL6, SNAPC4, NAA25, GET1, NSMCE1, PPP4R2, CWF19L2, EXOSC1, NSL1, CAP1, DNAJC8, ACTR10, INTS8, DHX16, PPIL2, MRPL13, MED28, EARS2, MRPS24, ENO1,
TUBGCP4, GBF1, ALG1L1P, RAD9A, NDOR1, ATP5F1B, SRP19, TIMM29, MCMBP, SAMM50, STIL, UQCRH, HECTD1, TXNL4B, ACTR1A, LARS1, SNRNP48, MRPL32, NCAPD2, TFAM, NCAPH, STX18, PSMB1, DENR, NOL11,
EXOC4, GAK, MRPL18, METAP1, TIMM9, PDCD6IP, SPATA31A6, AGAP6, DHX9, REV3L, NUP160, TMED2, USP39, FAM86B1, MVK, ADAT3, MRPL12, SRPRA, MRPS6, NOP53, ARHGEF7, NOL12, CPSF6, FMC1-LUC7L2, PSMC4,
PSMB7, UTP25, PTCD3, INTS2, CCT5, FLII, UNC45A, TEDC1, NOC2L, RIF1, NOPCHAP1, ATP5F1E, RPP38, MRE11, AAMP, ANLN, GTF2A1, TAF2, EEF2KMT, ORC3, MRPL54, TAF1B, NOLC1, BRF1, UBA52,
TRMT6, RAD17, SENP6, NUP107, MRPS35, MIS12, BUD13, ORC5, FXN, GTF2H2C, DDX20, CEP192, SRPRB, TPI1, RPS5, ATP5MF, FDXR, MRPL55, LCE1C, RSRC2, ACTG1, RTRAF, CSDE1, MZT1, RCC1L,
GFM1, CKS1B, TNPO1, GTF3C5, TIMM23, TSLIG1, SGO1, ADRM1, PTPMT1, UTP6, CHMP1A, CYB5R4, KIF14, TSEN34, ATP5F1C, WAPL, WDR25, SLC35B1, NELFE, ICE2, ADAR, RPL7L1, HSP90B1, ORC4, MRPL27,
ARPC4, NUCB1, CNOT1, ZBTB17, MVD, ACIN1, RNPS1, SMC5, MRPS10, TAF1A, ALYREF, TRIT1, RRAGA, EIF4B, POP4, PITRM1, CLSPN, HMGN2, RPL28, GEMIN7, GTF2F2, LENG8, PRKRIP1, FARS2, MRPS12,
TNNT2, NOM1, TIMM13, BAP1, TFIP11, IFITM3, ZNF559, DCAF15, RPL34, WDR70, GTF3C4, HEMK2, H2BC6, PFDN4, NPIPA1, ADSL, TFB2M, DICER1, AATF, OPA1, NUP98, HARS2, ZNF574, PXN, MRPS18B,
ATF4, CBX1, KCTD10, TRMT5, RBM42, EXOSC9, MRPS14, LARS2, H3C13, CFDP1, GJA3, LAMTOR4, TEX10, RNF40, PDCD5, POU5F1B, ZW10, COX17, TOPBP1, BUB1, TIPRL, PRORP, CEP131, POT1, LRRC37A3,
SETD5, TFDP1, RPL36AL, ACO2, LAMTOR2, YEATS2, CCAR1, TAF10, CENPT, NRBP1, SRP68, ATP5F1A, PREB, DHX36, NBAS, H2AC14, ARPC3, TCOF1, MICOS10, NDUFS5, DOLK, NBPF11, ZNF676, MRPS22, YJU2B,
ING3, HSPA14, HMGA1, RBMXL1, CHMP7, ACTB, UBE2L3, CCDC174, H2AC18, PTPN11, PTTG1, WDR46, SKA3, PPIL1, BCL2L1, TICAM2, SNRPB2, ZBTB35, DAP3, NPAT, DDX1, HMGCS1, RNF8, NKAPD1, NUP214,
BCLAF1, DPM2, LEMD2, PPP1CB, CENPH, GTF3C2, HAUS8, PSME1, RMI1, MRPL14, LRPPRC, CCNL1, ERBB3, SPNS1, SSR2, RPE, PPP1R15B, MRPL28, CDC42, NUCLEOLIN, BDP1, PSD4, MRPL2, C19orf53, ORC1,
CRIPTO, VRK1, RPL17-C18orf32, GOLGA8K, ATRIP, CAND1, CFAP20, DIMT1, UBE3A, NUDT4, RAD51D, LIMS1, H2AC13, NFYB, CEP85, CACNB3, SRSF10, CHMP3, LINC03124, TSFM, DOLPP1, 729574, PYM1, MED9, H2BC15,
TBCE, RTF1, DNM1L, ZC3H10, ATP5PB, YAE1, SSBP1, DNMT1, NBPF3, ZNF407, SLBP, KRTAP5-7, MRPL40, CTDNEP1, USP8, RRP9, RINT1, SNRPA, RPRD1B, BTF3, MRPL41, LAMTOR1, ARF4, RPS19BP1, C1QTNF4,
TOMM70, HSPA13, TSPYL5, VPS29, SPTLC1, USP37, ELP4, TUBGCP6, MRPS25, H3-3A, YY1, ISG20L2, ATP5PO, AQR, ARGLU1, DRAP1, ATP6V1D, KANSL2, ARGFX, SLC35B2, C9orf78, ATL2, NUMA1, POLRMT, TIMM44,
RBM15, H2AC12, HLA-C, ACTR3, SMARCE1, PRDM10, MED21, INO80, PRRC2A, PHF12, ELOC, UBE2H, GGTLC2, WDR83, MYO1H, RAB6A, CCT7, SEC23B, DDN, C1D, ZNF442, E4F1, GATAD2A, EIF2S2, MRPS31,
ZCCHC9, DYNC1LI2, VPS37A, SMC6, HNRNPA2B1, TAF12, AASDHPPT, SCAP, ARHGAP5, PIK3R4, TWNK, MRPS9, TSC2, CTU1, EXOC2, RRP36, RFC4, TRNP1, C1QBP, MRPL17, SACK1H, TUBE1, PGD, ALG8, STN1,
DDX46, H2AC6, DLG1, MRPS26, WAC, POLR1G, DOHH, MRPS27, ERBB2, SLC9B1, MRPS5, FDX2, QRICH1, DCPS, GEMIN2, WDR73, PSMD8, INTS14, BTAF1, SARNP, H2AX, KNL1, CENPE, PNKP, BRCA1,
ZFC3H1, MED10, NSUN4, UBA5, PRPF18, MYO10, RPUSD3, DDX19A, KLC2, EIF2B5, MRPL35, MRM2, MARK2, GABPA, ANKRD11, ARPC2, METAP2, DNAJC13, COG2, MRPS16, PTCD1, NR0B2, MRPL37, GOLGA8N, VPS35,
EXOC1, SEC61B, PPRC1, STARD3, YTHDC1, TPRKB, CWC27, UBR5, DDX52, MIPEP, SAP130, TTC1, RRAGC, RANBP2, NDC1, PNISR, WDR26, ZWINT, EHMT2, GLMN, GOLGA6L1, RBX1, RARG, HMGCR, WDHD1,
CENPP, ICE1, SKP1, RBM33, WBP1L, OR4N2, ZNF253, HAMP, SSBP3, SLC25A3, AURKAIP1, MRGBP, MRPL3, BARD1, NFRKB, SUDS3, SLC39A6, UFM1, COG7, ANAPC10, PSMD12, RUMY2, MLST8, NUP35, ISCA2,
WBP1, ZBTB7A, GANAB, H2BC4, PDCD7, TRMT1, CWC25, MED19, EXT2, BTBD9, TPT1, EXOSC3, VPS72, INTS15, PPY, CCP110, SRRM2, OR7D4, RBAK-RBAKDN, PARS2, ZFP69B, WHAMM, MRPS7, TUBD1, GTF2H3,
NASP, NIBAN2, SMAGP, SDHAF2, SET, DDX28, RPL29, FBXO11, OTOP1, GCN1, ANAPC13, RNF14, STRN, EIF1, NR2C2AP, ATP6V0D1, NDUFAF3, FKBP3, ELOA3BP, NAF1, ZNF254, GRSF1, ZNF335, USP7, MOG,
DDX11, SETDB1, CIT, NUP58, EAF1, OR7A17, FOXL2, LIN9, OR6F1, SNX17, PPP6R3, PPAN-P2RY11, JTB, CDK2, CFD, POMP, UQCRB, EXOC3, CYFIP1, TIPIN, MTERF4, CD2BP2, MRPL9, PNO1, COQ2,
UBE3D, MRPS28, LSM10, PPIA, NPM1, GTF2F1, GADD45GIP1, ALG6, ZNG1E, IYD, HSF1, ZNF14, ARRB1, THAP12, FERMT2, TEDC2, NDUFB7, ABT1, CYP2A13, MED25, VMP1, HAPSTR1, COX7C, CRAMP1, PBLD,
MCPH1, CEPT1, PDPK1, COQ4, MBTD1, DCTN1, COG4, MRPS2, ETFB, MCRS1, PPIH, USP17L5, TSLIG3B, NUP54, H2BC21, SEC63, FAM120A2P, CENPC, MATR3, MRPS18C, ZSCAN20, OR5K2, LURAP1L, DNAJB1, GON4L,
PDCD6, SURF6, PRODH, DPF2, ZC3H18, TLK2, GSTT2B, ZNF236, PTAR1, NUP155, DNTTIP2, SEPHS1, MIMS1, H2AC8, ZNG1C, YAP1, COQ7, BET1, SYNPO2L, MRPL22, BNIP1, SMG7, CENPL, NFYA, AHCY,
H2BC10, DHX38, RFFL, CHLSN, COX5A, DNLZ, HUS1, EXOC5, RGP1, SDC1, PISD, RSU1, CNOT9, PRP4K, TIMCC, USP19, PDZK1IP1, HOXD13, EIF4G2, DHRS3, DIDO1, RHOQ, SPDYE1, TUFM, RTEL1,
MST1, NDUFB4, MOGS, MRPL23, EXOC8, DNAJB6, OSBP, SLC4A5, GABPB1, GMPS, NDUFAB1, H2AC4, NPIPB5, ZC3H13, CNN2, OLFML3, PC, QRSL1, CCS, TBC1D3B, DNAJB12, UNC5B, BIRC6, MCL1, SMAD6,
CNOT2, COG6, MRPS18A, POLG2, COXFA4, WSCD2, UQCRC2, ABCG1, MIDN, SINHCAF, LIN52, RPUSD4, BTF3L4, CADM4, FNTA, IFITM2, VPS16, OR1J1, BCCIP, CD151, DPM1, NOS1AP, NPB, GATC, EXT1,
SDHC, IRF2BP2, TUBB8, EMC4, COMTD1, AGAP5, NME6, DCLRE1B, H2BC7, LRRC1, GOLGA6A, YBX1, NOL8, LSM12, NAA35, CTC1, CBLL1, INTS13, MRPL44, PHKG1, KXD1, ZFP36L1, VPS39, SLC7A8, SPAG5,
ABHD11, DPH6, SLC25A28, MED16, E2F2, HNRNPA0, USF2, SEC62, ZFP90, CPAP, ACTR1B, ATP23, GPI, NUMBL, HAX1, ABCB10, KCNC3, TCERG1, TFB1M, TMED10, POC1A, GTF2H2, FTSJ3, LST1, THOC6,
NUP153, LIN54, COA7, ELOF1, DUSP28, CNP, MRPL46, LSM14A, STIMATE-MUSTN1, TM7SF2, SLX9, CPAMD8, ARID3A, SEC16A, ZNF317, FDPS, TADA3, AGBL4, PSMD9, ZNF169, ASB6, CYS1, CAMLG, TMEM165, MKRN1,
TRIM49C, ZNF816-ZNF321P, EPC2, PGPEP1, CCNC, EXOC7, MEAF6, CENPS, TMX2, FBXO42, HOXA13, ATP5MG, POLG, CCDC6, ZNF283, CPNE7, MICOS13, CCNB1, WDR83OS, MRPL48, RICTOR, EPN3, USH1G, PARN, NPIPB6,
MTCH2, EMC2, LTB4R2, ATP6V1H, H2BC18, GPR45, TBP, DPPA5, FSAF1, SLC68A1, COX15, XRCC2, PNN, DPY19L2, OR1D2, DDX21, NDUFB6, IQGAP1, ZNF468, USE1, EIF3J, ZFP36L2, RHEB, ERAL1, SLC25A25,
TRIP13

Screen: Cell-essential genes in SF767
To identify gene hits at an FDR < 0.05, ORCS estimated FDRs for the CERES Avana dataset using customized gold-standard positive and negative sets of genes. The custom positive set included genes essential in at least 90% of cell lines in both the CERES Avana dataset (PMID:29083409) and the 10 lines included in Bertomeu et al. (PMID:29038160). The custom negative set included genes essential in zero cell lines from one of the two datasets and in <=10% of the other dataset.
Cells: SF767 (Glioblastoma Cell Line)
Setup: Timecourse, 21 Days
Phenotype: cell proliferation
